Organism: Homo sapiens
Source: Enrichr library LINCS L1000 Chem Pert
Set type: genes differentially expressed after treatment with a drug or compound
Resource: https://clue.io/

Up-regulated or higher (56):
ADCY2, AKR1C2, APMAP, APOE, ARHGAP19, ASRGL1, ATP1B1, ATP5F1D, B3GALT4, C2CD5, CA14, CACYBP, CAPN10, CAV1, CAV2, CBLL1, CCL25, CCND1, CCR9, CDH3, CDHR1, CEP76, CHMP4A, CHRNA9, CLDN7,
COL1A1, CPD, CRTC3, CRY2, DNMT3L, ELAVL1, EMC7, EPHX2, EPOR, ERLIN1, ESR1, FAM149B1, FSCN1, GYS1, HLA-DRA, HNF4G, HSD17B11, ITGAV, JPT2, MAIP1, MNAT1, MSX1, NOS3, NOSIP, NOTCH1,
PTK2B, RPA2, SMC1A, TRAPPC3, VIPAS39, XK

Down-regulated or lower (12):
- DRAM1 (DNA damage regulated autophagy modulator 1)
- C2 (complement C2)
- EED (embryonic ectoderm development)
- FGFR2 (fibroblast growth factor receptor 2)
- TNIP1 (TNFAIP3 interacting protein 1)
- PAFAH1B3 (platelet activating factor acetylhydrolase 1b catalytic subunit 3)
- CSGALNACT2 (chondroitin sulfate N-acetylgalactosaminyltransferase 2)
- BCL2L1 (BCL2 like 1)
- ARNT (aryl hydrocarbon receptor nuclear translocator)
- COBLL1 (cordon-bleu WH2 repeat protein like 1)
- DPP6 (dipeptidyl peptidase like 6)
- CDC14A (cell division cycle 14A)

Gene set: CPC006 PC3 24H-ursolic acid-70.07
